Transcription Bach2 Attenuates Cell GSE126811 1
Mus musculus, Enrichr library RNAseq Automatic GEO Signatures Mouse

Study: GSE126811
Set type: genes differentially expressed between conditions of a GEO RNA-seq study

Up-regulated or higher (249):
Ndfip1 Fnbp1 Casp4 Mmd Il18r1 Gna15 Runx2 Il12rb1 Agfg1 Cd38 Gprin3 Rab8b Nkg7 Icos Sec14l1 Pim1 Haspin Entpd4 Tigit Padi2 Gzmb Gimap7 Tmem140 Gbp6 Ncmap
Hip1r Iigp1 Casp3 Arhgef5 Map3k5 Rnpep Tmem154 Serinc5 Epcam Ccr8 F2rl1 Dst Hivep3 F2r Tgfbr1 Lrba Cd74 Slamf6 Gng2 Pear1 Il7r Ttn Adap1 Haus3 Slc15a3
Irf5 Tjp3 Eps8l1 Gbp7 Gvin-ps6 Lpxn Rgs16 Hnrnpll Src Tpx2 Kansl1l Id2 Chsy1 Slc39a4 Akap12 Rora Endod1 Plscr1 Ripk3 Smco4 Eea1 Prr13 Serpina3g Icam1 Top2a
Ctla4 Tnfrsf1b Lxn Tspoap1 Sh3bgrl Lmnb1 Gbp3 Mapkapk3 Plxnd1 Mmp9 Acsbg1 Fgl2 Cdc25b Plk3 Ccr9 Samsn1 Rnase4 Cd44 Epas1 Zbed6 Prmt2ip Glcci1 S100a6 Mki67 Hacd3
Ssh3 Timp2 Ptpn13 Bub1b Angptl2 Gm3558 B4galnt4 Bmp2k Lgals1 Nt5e Ccna2 Acot7 Swap70 Klrg1 Ntng2 Rilpl2 Cyfip1 Inppl1 Asb2 Lad1 Hmgb2 Adam8 Ptpn7 Fkbp5 Naip2
Srgn Pdcd1 Reep5 Sema6d Gramd1b Ptger4 Rxra H1f0 Ebi3 Vps54 Osbpl3 Slc22a15 Cd200r1 Cass4 Kcnk6 Neb Niban1 N4bp1 Itgav Gm4841 Ell2 Cd200r4 Ptprj Vim Erdr1x
Lilrb4a Casp1 Malt1 Dnah7a Slc45a4 Cdkn2c Rap1gap2 Cish Cdk6 Ly6a Trib1 Myo1e Lilrb4b Tnfrsf9 Ighm Ikzf2 Tbx21 Wls Gvin1 Ccl5 Zc3h12c Cd82 Zfp945 Ctla2a Lamc1
Sytl1 Ctnna1 Gpr68 Ccnb2 Myo1f Ttc39b Serinc3 Maf Ptpn4 Sdcbp2 Prdm1 Cpd Stx11 Ifngr1 Ahnak Twsg1 Gm6637 Gm3252 Il10ra Ttc39c Rnf19b Itgae Abcb1a Tnfrsf4 Syne3
Il18rap S100a4 Gbp8 Tnfsf11 Glrx Matk Nbeal2 Gsn Nfil3 Zbtb38 Rnf43 Dkkl1 Penk Racgap1 H2-Q7 Sgms1 Podnl1 Cxcr3 Rbpj S100a11 Sec11c Rbl2 Nfatc1 Ppp1r12a Arl5a
Pclaf Gpr55 Adam15 Ccr4 Axl Gm3488 Themis S100a10 Socs2 Pkp3 Trp53i11 Ahr Capg Zdhhc2 Il1rl1 Ces2c Ccr2 Atxn1 Axin2 Slc9a9 H2-Q6 Rin2 Slc66a3 Snx9

Down-regulated or lower (250):
1110032F04Rik, Acsl3, Actn1, Acvr1b, Adcy6, Add3, Akap1, Arhgap20, Arl5c, Atp1b1, B4galnt1, Bcl2, Bicdl1, C1qbp, Cad, Camk2b, Capn3, Ccr7, Cd55, Cd7, Cep68, Cep85, Cers6, Chchd10, Chd3,
Chd9, Cnbd2, Cnn3, Col11a2, Ctse, Cytip, Dapk1, Dapl1, Dgkd, Dph5, Dtx1, Dynlt1b, Dzip1, Ecm1, Eef1a1, Eef1b2, Eef1g, Eeig2, Ehd3, Ehmt1, Evl, Fbl, Foxk1, Foxo1, Foxp1,
Gabrr2, Galnt10, Gart, Gata1, Gm10163, Gm10275, Gm10443, Gm11346, Gm15500, Gm43302, Gm4332, Gm4956, Gm7536, Gpr146, Gpr18, Gpr83, Gramd4, Gsta4, Gtf2i, Gucy1a1, Hmgn1, Hnrnpf, Hsp90ab1, Hspe1, Hvcn1,
Ifi208, Ifit2, Ift80, Igf1r, Igfbp4, Ikzf1, Il4ra, Il6ra, Il6st, Impdh2, Itga6, Itm2a, Kbtbd11, Klf2, Klf7, Ldlr, Lef1, Lmo4, Ly6c1, Map3k14, Me3, Med13l, Mettl8, Mfhas1, Miga1,
Ms4a4c, mt-Atp6, mt-Atp8, mt-Co1, mt-Co2, mt-Co3, Mtss1, Mybbp1a, Myo6, Ndrg3, Nedd4l, Nod1, Myc, Nop56, Nsg2, Ntn1, Ntn4, Id3, Park7, Patj, Patz1, Pdha1, Pdk1, Pdlim1, Pecam1,
Pik3cd, Pik3ip1, Pim2, Ppp3ca, Prg4, Prkd3, Prpsap2, Rab3ip, Rab6b, Rack1, Rasgrp2, Rasl11b, Rassf2, Rcn1, Rcc2, Rflnb, Rhob, Rnf144a, Rpl13, Rpl13a, Rpl14, Rpl15, Rpl15-ps3, Rpl18, Rpl18a,
Rpl21, Rpl22l1, Rpl23, Rpl23a, Rpl26, Rpl28, Rpl28-ps1, Rpl3, Rpl30, Rpl31, Rpl31-ps8, Rpl32, Rpl34, Rpl35, Rpl35a, Rpl36, Rpl36a, Rpl37, Rpl37a, Rpl37rt, Rpl39, Rpl4, Rpl6, Rpl7, Rpl8,
Rpl9, Rplp0, Rplp1, Rplp2, Rps10, Rps12, Rps15, Rps15a, Rps16, Rps16-ps2, Rps17, Rps18, Rps19, Rps2, Rps20, Rps21, Rps23-ps1, Rps24, Rps25, Rps26, Rps27, Rps27a, Rps28, Rps29, Rps3,
Rps3a1, Rps4x, Rps5, Rps6, Rps7, Rps8, Rps9, Rpsa, S1pr1, Satb1, Scml4, Sell, Sidt1, Sipa1l1, Slc25a23, Slc28a2b, Slc35g1, Slc7a5, Slfn5, Smc6, Smchd1, Sox4, Sp6, Sptan1, Add1,
St8sia1, St8sia6, Stt3b, Tcf7, Tdrp, Tmem121b, Tmtc4, Tpt1, Tpt1-ps3, Treml2, Trib2, Trpm1, Ttc28, Ttyh3, Tuba1b, Tuba4a, Tubb2a, Txk, Txnip, Uba52rt, Ugcg, Usp22, Usp24, Vipr1, Zfp1002
